Organism: Homo sapiens
Source: Enrichr library HDSigDB Human 2021
Set type: gene signatures collected for Huntington's disease research
Resource: https://www.hdinhd.org/

Genes (820):
AAR2, ABCB9, ABCC10, ABI3, ABTB2, ACAA1, ACHE, ACRBP, ACTA1, ACTN2, ACTN3, ACYP1, ADAMTS5, ADPGK, AEBP1, AEN, AFAP1, AGMAT, AGPAT1, AGTRAP, AJAP1, AKAP13, AKR7A2, AKR7A3, AKR7L,
AKT3, ALK, ALKBH4, ALOXE3, AMIGO1, AMIGO2, AMN, ANAPC11, ANG, ANKRD2, ANKRD33, ANKRD42, ANO1, AP2S1, APLP2, APMAP, APOL1, APOL2, APOL3, APOL4, AQP11, AQP12A, AQP12B, ARFGAP2, ARHGAP22,
ARHGAP36, ARHGDIG, ARHGEF15, ARK2C, ARL11, ARL15, ARL16, ARMC8, ARMCX5, ARMCX6, ARRDC1, ART2BP, ASB1, ASL, ASS1, ATAD1, ATG10, ATP5IF1, ATP5MF, ATP6V0B, ATP6V1E1, ATP6V1G1, AUH, AVPI1, B3GNT2,
B4GALT7, BACE1, BBLN, BCAT1, BCL10, BCOR, BEAN1, BET1, BHLHE22, BID, BMPER, BOLA2, BOLA2B, BOLL, BSCL2, C1QL3, CABP7, CACNB1, CACNG3, CACNG7, CALM1, CALM2, CALM3, CAPN12, CASZ1,
CCBE1, CCL21, CCL25, CCM2L, CCN4, CCND2, CCT4, CD164L2, CD24, CD2BP2, CD46, CD8A, CDA, CDC26, CDC37L1, CDC50A, CDH13, CDKL1, CDKL3, CDS2, CEBPZOS, CELA3A, CELA3B, CELF3, CELF6,
CENPS, CENPS-CORT, CENPW, CEP83, CES5A, CGREF1, CHCHD2, CHCHD2P9, CHCHD6, CHID1, CHN1, CHURC1, CIB2, CISH, CIT, CITED1, CKAP4, CLDN3, CLEC14A, CLIP4, CLN8, CLRN1, CLTRN, CLVS2, CMC2,
CNTNAP2, COL25A1, COLEC11, COMMD1, COMMD9, COPRS, COQ5, CPLX3, CRACD, CRADD, CREG2, CRIM1, CRYL1, CRYZ, CSF2RB, CSTB, CTC1, CTXN2, CXCL1, CXCL2, CXCL3, CYB561D2, CYGB, CYP26A1, CYP2S1,
CYP4F3, DACH1, DAPK2, DCTN3, DDT, DDTL, DDX25, DGCR6, DGCR6L, DGKD, DHRS3, DHX58, DLC1, DLEU7, DNAJB12, DNAJB5, DNAJC16, DNAJC21, DNAJC8, DPP6, DPYSL3, DR1, DUSP26, DUSP28, DYDC2,
DYNLL2, DYNLRB1, DYNLT3, DYRK1B, ECD, ECE2, EEPD1, EFCAB11, EFEMP2, EFNA5, EGFR, EGLN3, EIF2S2, EIF2S3, EIF2S3B, EIF6, EIPR1, ELAVL2, ELOB, EMC4, EMC6, EME2, ENDOD1, ENTPD4, ENTPD8,
EPB41L4A, EPDR1, ERMAP, ETF1, ETNK2, EVPL, EXOC6, F2R, FABP5, FABP5P3, FAM124A, FAM156A, FAM156B, FAM163A, FAM163B, FAM204A, FAM221A, FAM229B, FAM234B, FANK1, FARSB, FASTKD2, FAT4, FBLL1, FBXL2,
FBXL21P, FBXW12, FEN1, FES, FGD1, FGF5, FGGY, FHIT, FKBP1B, FKBP6, FLRT2, FLT4, FLYWCH2, FRMPD3, FTL, FUCA1, FXYD2, FZD5, FZD8, GABRA3, GATB, GCGR, GCNT2, GDF15, GDF3,
GDNF, GFPT2, GID4, GJD2, GLCE, GLRX, GLRX2, GMDS, GMNN, GNAS, GNG2, GNG4, GOLPH3, GPAA1, GPC5, GPR162, GPR3, GPR39, GREM2, GRIK3, GRIP1, GRM2, GRM3, GRM5, GRM8,
GSC2, GSS, GSTM2, GTF3C6, GUCY1A1, GUSB, H2AC4, H2AC8, H2AJ, HAMP, HAPLN1, HBS1L, HELLS, HFE, HGD, HLA-DMB, HLA-DQB1, HLA-DQB2, HNMT, HNRNPAB, HOXA5, HPCA, HS3ST2, HSD17B12, HSPB8,
HTATIP2, ID3, IGBP1, IGBP1C, IGF1R, IGF2BP1, IGSF3, IKBKB, IL1R2, IL9, INAFM1, INSL6, IRGM, ISCU, ISL2, ITGAE, ITGB3BP, JAKMIP1, JPT1, JUNB, KALRN, KANK1, KANTR, KBTBD13, KCNAB2,
KCNH3, KCNMB2, KCNN1, KDELR2, KHDRBS3, KIAA0319L, KIAA1191, KICS2, KIRREL1, KLC1, KLC2, KLF16, KLHDC3, KLHDC8A, KLHL13, KLK1, KMT2D, L3HYPDH, LAPTM5, LASP1, LBX1, LCT, LDAH, LEMD1, LGI2,
LHFPL5, LIMA1, LIN7B, LINGO2, LIPA, LMBRD1, LORICRIN, LPCAT4, LRBA, LRRC19, LRRC46, LRRTM1, LSM12, LST1, LY6H, LYPD1, LYPD6B, LYRM2, LYSMD4, MAGED2, MAGEL2, MAL2, MAP1LC3B, MAP1LC3B2, MAP2K4,
MAP3K21, MARCHF4, MBD1, MCEMP1, MCF2, MCHR1, MCUB, MDP1, MEA1, MEAF6, MED9, MEPE, MEST, METTL22, MFSD11, MGAT5, MGAT5B, MICOS13, MIMS2, MINK1, MIR425, MKX, MMAB, MORN2, MRAP2,
MRNIP, MRPL13, MRPL21, MRPL27, MRPL28, MRPL49, MRPL52, MRPL54, MRPL58, MRPS10, MRPS23, MRPS34, MST1R, MSX2, MTF1, MTMR11, MXRA7, MYL4, N4BP3, NAGK, NDUFA3, NDUFA5, NDUFAB1, NDUFAF2, NDUFB1,
NDUFB2, NDUFB7, NDUFS4, NECAB1, NECTIN1, NETO1, NEURL2, NFS1, NHP2, NIPSNAP1, NME1, NME5, NME6, NOP10, NPB, NPPC, NR6A1, NRG1, NRGN, NRIP2, NRIP3, NSMCE4A, NSMF, NSUN6, NUBP2,
NUDT14, NUDT8, NXPH3, OAS1, OCEL1, OGFOD1, OGG1, OPRL1, OPTN, OSCP1, OST4, OTUB1, P2RX3, P4HTM, PACRG, PAK2, PAM, PANX1, PBX3, PCBD2, PCCB, PCED1B, PCP4L1, PCSK2, PDE2A,
PDE4D, PDE6C, PDGFD, PDK1, PDZD2, PEAR1, PENK, PFDN1, PFDN5, PFN4, PHF24, PHGDH, PIGBOS1, PIK3AP1, PITPNM1, PKDCC, PKMYT1, PLBD2, PLCG2, PLCXD1, PLET1, PLPPR1, PLXNC1, PNMA2, PNOC,
PNPO, POFUT3, POGZ, POLD3, POLR3K, POM121, POM121B, POM121C, POMC, POMP, PPP1R13L, PPP1R1A, PPP3CB, PRKCI, PRKCZ, PRKN, PRMT2, PSMB1, PSMC3IP, PSME2, PTBP1, PTCH2, PTER, PTGES3L, PTGR2,
PTPN5, PTPRK, PTRH1, PTRHD1, PTTG1, PTTG2, PTTG3P, QARS1, RAB11FIP4, RAB26, RAB27B, RAB2A, RAB3B, RAB42, RAB6B, RABL3, RAC3, RAD23A, RAI2, RALB, RAMAC, RAMACL, RANBP1, RANBP2, RASGRF1,
RASGRP1, RASGRP2, RASSF5, RASSF6, RASSF8, RBIS, RBKS, RBM15B, RBMS3, RBX1, RCAN2, RDH16, REC114, REEP5, RENBP, RESP18, RET, RFC2, RFTN1, RGMB, RGS10, RGS6, RHBDF2, RHBDL2, RHO,
RHOF, RHOV, RIPK4, RNASEH2C, RNF141, RNF151, RNF157, RNF213, RPL27, RPP21, RPP25, RPS12, RPS15, RRM2B, RTL8A, RTL8B, RTL8C, RUFY2, RUNX1, SAMD11, SAP18, SAXO2, SBSPON, SC5D, SCARF2,
SCN3B, SCOC, SCRG1, SCRT2, SCUBE1, SCYL1, SDHAF4, SEC24D, SEC61A1, SEC61B, SELENOV, SEMA3E, SEMA6C, SEPHS2, SERF1A, SERF1B, SERPINB1, SERPINB9, SERPINF1, SF3B4, SGCD, SGCG, SH3BGRL3, SH3GLB1, SH3RF1,
SHB, SHROOM3, SILC1, SIRT6, SKOR1, SLC17A9, SLC26A8, SLC2A4, SLC32A1, SLC35A3, SLC35B2, SLC35D3, SLC35F4, SLC39A6, SLC51B, SLC6A12, SLC6A16, SLC6A3, SLC6A5, SLC7A1, SLIRP, SMIM17, SNF8, SNHG10, SNRPN,
SNURF, SOST, SOX7, SPA17, SPACA4, SPATC1L, SPATS2L, SPRY4, SPSB4, SRD5A3, SRSF2, SRXN1, SS18L1, ST14, STAM2, STEAP2, STIMATE, STK38L, STUM, SULF2, SULT2B1, SULT4A1, SWI5, SYCP3, SYNE4,
SYNJ2BP, SYT1, SYT13, TATDN1, TBC1D14, TBCA, TBCC, TBXA2R, TCEA2, TCEAL7, TCF15, TCHH, TENM3, TENM4, TEX261, TEX264, TFAP2A, TFAP2B, THG1L, THSD1, TIMCC, TIMM17B, TIMM50, TIMMDC1, TIMP2,
TM2D3, TMBIM4, TMEM114, TMEM120A, TMEM143, TMEM167A, TMEM176A, TMEM196, TMEM218, TMEM252, TMEM38B, TMEM74B, TMSB15A, TMUB1, TNFRSF21, TNNC1, TNRC6A, TOX2, TPBG, TPGS2, TPM2, TPST1, TPX2, TRAPPC4, TRAPPC6A,
TRMT10A, TRMT112, TRO, TRPM4, TRPM6, TSLIG1, TTC1, TTC39A, TTLL1, TUBB2A, TUBB4B, TUBE1, TXN, UBALD2, UBE2A, UBE2L3, UBE2L5, UBL5, UCHL1, UCMA, UGCG, UNC119, UQCC2, UQCRH, UQCRHL,
USP19, UST, VASH2, VASN, VAT1, VAX1, VDR, VGF, VPS11, VPS13D, VSTM2A, VWC2, WDR1, WDR25, WDR53, WDR55, WDR83, WNT10A, WNT4, WNT5B, WNT9B, WWC1, WWC2, YDJC, YIF1A,
YKT6, YPEL1, YWHAB, YWHAG, ZBED3, ZBED5, ZC3H3, ZDHHC14, ZFP64, ZG16, ZMAT4, ZNF394, ZNF444, ZNF593OS, ZNF606, ZNHIT1, ZNRD2, ZRANB3, ZSCAN10, ZWINT

Gene list: Mouse Cerebellum Golgi Cell Markers PMID19013282
Study: PMID:19013282
